# FGFR3 MUTANT RAT GSE2606 SAMPLE 1862

Organism: Rattus norvegicus
Source: KEA3, kinase perturbations GEO library
Content: genes that change after a single kinase is perturbed (GEO study)

Genes (283):
Acox1, Acp5, Actb, Actg1, Adgrl1, Adora2a, Ahcy, Ahnak, Akap12, Akap8, Akr1a1, Akt1, Aldh1a1, Aldh7a1, Anapc5, Apbb1, Aph1a, Aplp2, App, Arf5, Arhgap1, Atic, Atp5f1b, Atp5f1e, Atp6v0a1,
Bak1, Basp1, Bcat1, Bok, Bsg, Cabin1, Cacna2d1, Cadps, Calm2, Calu, Canx, Casp2, Ccnd1, Ccnd2, Cd24, Cdk4, Ceacam1, Ceacam4, Cebpb, Clu, Cnppd1, Colq, Copz1, Coro1b, Cox4i2,
Cox7a2, Cox7a2l, Cpeb1, Cpq, Cpz, Csf2rb, Csnk1g2, Csrp1, Cst3, Ctbp1, Ctdsp1, Ctsb, Cuta, Cxcl14, Cyth3, Dapk2, Ddrgk1, Dlg4, Dlgap5, Dlk1, Doc2b, Drd3, Dut, Eef1a2, Eef2,
Egln3, Ehmt2, Eif3d, Eif4a2, Eif4g2, Eif5b, Emd, Epn1, Ercc1, Fabp6, Fcgrt, Fez1, Flot2, Fosl2, Ftl1, Glul, Gnas, Gng10, Gse1, Gstm1, Gstm2, Gstm7, Gtf3c1, H2az1, Hand1,
Hand2, Hdlbp, Hmgb1-ps33, Hmgb2, Hnrnpa3, HNRNPA3-PS1, Hnrnpab, Hnrnpu, Hsf1, Hsp90aa1, Hspd1, Id3, Idh2, Ifitm3, Il4r, Itgb1, Ivd, Kcnk3, Kifc1, Klf6, Kyat1, Lamp1, Lgals3bp, Lmna, LOC100361879,
LOC100363434, LOC100364212, RT1-CE15, C19h19orf53, RT1-T24-4, Rnf130, H2az2, LOC687048, Lpl, Lta4h, Macroh2a1, Man2c1, Mapk14, Matr3, Mdh1, Med25, Mef2d, Mgst1, Morf4l2, Mrfap1, mt-Co1, mt-Co2, mt-Co3, mt-Cytb, mt-Nd1,
mt-Nd2, mt-Nd4, mt-Nd5, Mt1a, Mt2, Mthfd1, Myh9, Mylk2, Myo1c, Naa15, Napa, Ndrg4, Ndufa5, Ndufa8, Ndufb4, Ndufb9, Ndufv2, Nedd4, Nefm, Nfic, Nnat, Nnt, Nop58, Nrg2, Nsg1,
Nucb1, Nucleolin, Nxf1, Oaz1, Olr1469, P2rx2, Pacs1, Pcna, Pebp1, Pgf, Phox2a, Pim3, Plcg1, Pola2, Pold1, Polr2a, Polr3k, Pomp, Por, Ppia, Ppp1ca, Ppp2cb, Prdx6, Prkag1, Psap,
Psmb2, Ptbp1, Ptgr1, Ptms, Ptp4a1, Ptpn23, Ptprn, Pttg1, Pygb, Rab7a, Ralgds, Rbbp7, Rbck1, Rbp4, Reep2, Resp18, Rpl8l1, Hmgb2l2, Pdxkl1, Rgs4, Rnaseh2a, Rnf4, Rpl27a, Rpl35, Rpl39,
Rpn1, Rps15a, Rps2, Rps25, Rps29, Rps3a, Rpsa, RT1-A2, RT1-CE16, RT1-Cl, RT1-DOa, Rt1-ec2, RT1-A, Scg2, Sdha, Serp1, Sgta, Sik2, Sirt2, Slc16a1, Slc29a1, Slc5a5, Slc75a1, Snrk, Snrnp70,
Snrpb, Sod1, Sparc, Srsf5, Ssr3, Stmn1, Supt5h, Syp, Tfrc, Tmem120a, Tmem214, Tnk2, Top2a, Tpt1, Tsc22d1, Tspan3, Tuba1b, Tuba1c, Ubc, Ube2a, Ube2d2, Ube2i, Ubr5, Ubxn1, Unc50,
Use1, Usf2, Vamp2, Vat1, Vdac1, Vegfa, Ywhaq, Zfand6
